Organism: Mus musculus
Source: Enrichr library RummaGEO DrugPerturbations 2025
Set type: genes differentially expressed after treatment with a drug or compound
Resource: https://rummageo.com/

Up-regulated or higher (506):
Abca5, Abca7, Abcb1b, Abcc3, Abcc4, Abhd6, Acaa2, Acacb, Acadvl, Acer2, Ackr5, Acsf2, Acvr1b, Adcy5, Adcy6, Adgra2, Adgre5, Adgrf5, Adprh, Afm, Agt, Ak1, Akap7, Aldh3b1, Aldoa,
Aldob, Alox12, Alox5, Ampd3, Ank2, Ankrd2, Antxr1, Anxa6, Ap1m2, Apcdd1, Apmap, Apoe, Aqp3, Arhgdig, Arl2, Arsa, Artn, Asb11, Asph, Asrgl1, Atf7, Atp13a4, Atp2b4, Atp4a, Atp5mc1,
Atp5mj, Atp5po, Atp6v1c2, Atp8b1, B3gnt7, Bbox1, Bhmt, Bmp1, Boc, Bsnd, Bzw2, C1qtnf4, Cacnb3, Cadm4, Cadps2, Calb1, Calcrl, Capn6, Caskin1, Casp14, Casz1, Cbr1, Ccdc9b, Cckbr, Cd248,
Cd34, Cd9, Cdc42ep1, Cdc42ep4, Cdca4, Cdkn1c, Cited4, CKMT1B, Clasp2, Cldn15, Cldn7, Cln3, Col13a1, Colgalt2, Coro2b, Cotl1, Cox5b, Cox6b2, Cpne7, Cpt1b, Cracr2b, Crat, Creg1, Crip1, Crip2,
Cry1, Crybg2, Csrp1, Ctbp2, Cuedc1, Cwh43, Cxcl17, Cxxc1, Cpn1, Cyp2s1, Cyp2u1, Cyp46a1, Dab1, Dagla, Dbn1, Dcbld2, Ddah2, Decr2, Dennd2b, Dhrs7, Diaph1, Dmpk, Dnajc4, Dnm1, Dnmbp,
Dock7, Dop1b, Dvl1, Dvl3, Ech1, Eci1, Eda, Efhd1, Efna3, Efnb1, Egfl7, Eif5a2, Elapor1, Elovl6, Endod1, Eng, Engase, Enho, Enox1, Epb41l4a, Ephb4, Ephx1, Ercc1, Ermp1, Etnk1,
Eva1b, Exoc3l2, Fabp1, Fabp3, Fads6, Fam124a, Fam171a2, Fam234b, Fam3c, Fam53b, Fanca, Fancc, Fbxl19, Fbxo44, Fmnl3, Foxq1, Frk, Fry, Fzd2, Gata2, Gata3, Gc, Gbe1, Ggh, Gldc,
Got1, Got2, Gprasp3, Gprin3, Gpx3, Grb14, Grhl2, Gsto1, Gys1, H6pd, Hacl1, Hadhb, Hddc2, Hexa, Hfe, Hk1, Hmgcs2, Hoxb9, Hoxd10, Hoxd8, Hspa12b, Hspb8, Htr1b, Hyal1, Impa2,
Inf2, Ip6k2, Iqgap2, Itga5, Itga7, Itga8, Itgb4, Itih4, Jak3, Kalrn, Kank2, Kcnab3, Kcne5, Kcnj10, Kcnmb1, Kcnq1, Kctd1, Kif26b, Klf2, Klf3, Klf6, Kng1, Krabd3, Krt7, Kynu,
Lamc1, Lamc2, Large2, Ldb1, Lgals3, Lime1, Lmcd1, Lpo, Lrp5, Lrrc20, Lrrc32, Lrrfip1, Ltbp3, Ltc4s, Lurap1, Lyrm9, Mab21l3, Maged2, Man1c1, Man2a1, Maob, Map2k1, Mapk12, Marchf10, Marveld1,
Me2, Me3, Mecom, Mef2d, Megf9, Mfap3, Mfge8, Mfsd12, Mgat4a, Mgll, Mgst1, Mgst3, Mical3, Mif, Mitf, Mknk1, Mmp17, Mpzl1, Mpzl2, Mr1, Mroh7, Mrtfa, Mtcl1, Mtss2, Muc1,
Myl9, Myo19, Myo1d, Nampt, Ncoa4, Ndufa11, Ndufb9, Nectin2, Nefl, Neu3, Neu4, Neurl1b, Nipsnap2, Nkd1, Nol3, Notch1, Nphs1, Nqo1, Nr0b2, Nr1i2, Nrbp2, Ntrk2, Nudt7, Oat, Odf4,
Olfm1, Optn, P2ry14, Papln, Pappa, Parp6, Pbxip1, Pcgf2, Pcolce, Pcsk4, Pde3b, Pdk1, Pdxk, Pear1, Pex11a, Pgap2, Pgls, Pgrmc1, Phlda3, Pik3r3, Pkdcc, Pklr, Pkm, Plaat1, Plaur,
Plcb4, Plcxd1, Plekhd1, Plekhg6, Plin4, Plppr2, Plppr4, Plxnb1, Podxl, Prkar1b, Prodh2, Prr3, Ptges, Ptgfr, Ptgs1, Ptpn18, Ptprs, Pxdc1, Pygb, Rab15, Rai2, Raph1, Rasd2, Rasl10b, Rassf6,
Rbfox3, Rbm24, Rbpms, Rcan2, Rcor2, Reep6, Rgs11, Rgs4, Rhcg, Ripply3, Rnf208, Rom1, Rps26, Rrm1, Rtkn, Rusc2, S100a1, S100a13, S1pr3, Sall1, Samd14, Scg5, Scn1b, Scnn1a, Scnn1b,
Sdcbp, Sdk1, Sec14l1, Sema3g, Serpine2, Setd7, Sfxn3, Sgk1, Sh3bp4, Sh3pxd2a, Shd, Shisa4, Shmt1, Sin3b, Sipa1l2, Slc15a1, Slc16a5, Slc1a5, Slc23a3, Slc25a4, Slc26a8, Slc27a1, Slc2a2, Slc2a4, Slc2a5,
Slc2a9, Slc31a2, Slc35g1, Slc38a2, Slc38a3, Slc41a3, Slc43a2, Slc44a2, Slc44a3, Slc4a2, Slc5a1, Slc5a11, Slc60a1, Slc8a1, Smad1, Smarcd3, Smtnl2, Sox12, Spata33, Spc25, Specc1, Speg, Spns2, Spock2, Sptbn2,
Srgap3, Ssbp4, St14, St3gal1, St3gal2, Stap2, Stard8, Stc1, Stim1, Stk32b, Stoml1, Stxbp1, Sulf2, Sult1a1, Susd1, Synpo, Tacc1, Tagln2, Tanc1, Tbc1d2, Tcea2, Tceal9, Tcf7l1, Tcim, Telo2,
Tfap2b, Tfr2, Tgfb1i1, Thbs1, Them6, Tjp1, Tjp3, Tkfc, Tkt, Tm6sf2, Tmem132a, Tmem150c, Tmem151a, Tmem200b, Tmem38a, Tmem47, Tmem52, Tmem63a, Tmem65, Tmem98, Tmprss2, Tmtc1, Tnni3k, Top3b, Trak1,
Trh, Trpm4, Trpv5, Trpv6, Tspan1, Tspan2, Tspan7, Tspan9, Uck1, Upp1, Uqcc2, Uroc1, Utp20, Vamp2, Vamp5, Vav3, Vegfd, Vsig10l, Wdr54, Wfdc2, Wnk4, Wnt10a, Wscd2, Xrcc3, Ybx2,
Zbtb46, Zfp219, Zfp28, Zfp385a, Zfp385b, ZNF395

Down-regulated or lower (911):
Abcb7, Myh10, Ubap1, Syn3, Cul2, Gapvd1, Asdurf, Tango2, Papola, Arl4a, Mrpl50, Osgepl1, Sucla2, Psmc2, Dnajb11, Atg3, Senp3, Rdh10, Uri1, Psmd1, Rfesd, Amz2, Psma1, Tmem178, Dars1,
Opa1, Anapc2, Ptpn4, Hars1, Krt10, Tgfbrap1, Slc6a9, Masp2, Trim32, Tmem169, Tcp1, Sephs2, Rab18, CNTNAP5, Lpgat1, Uros, Fut8, Kl, Cblc, Fbxl5, Stip1, Ddx52, Hunk, Ranbp2, Klhl2,
Ap3s1, Srd5a2, Usp14, Fads1, Cltrn, Wwp1, Nxpe3, Chd3, Ghrl, Ugcg, Glyr1, Hacd2, Mrps7, Reep5, C1galt1, St8sia1, Rfwd3, Ppm1h, Dipk1a, Gpr137b, Vps54, Exoc6, Erp44, Npr3, Rgs12,
Ccdc6, Tc2n, Acat1, Trim37, Fras1, Hnrnpr, Usp33, Nudcd1, Smc1a, Nwd2, Lpl, Rd3, Stxbp3, Efr3a, Psmd7, Afmid, Vcp, Ipp, Tm9sf4, Lrp11, Acad9, Rars2, Htatip2, Cfdp1, Stbd1,
Ccdc170, Dnajb6, Slc7a13, Spib, Slc33a2, Hnrnpul2, Gspt1, Dnaja1, Strn, Usp15, Psmd2, Slc30a5, Acy3, Cacybp, Ctdspl, Grtp1, Sltm, Mylk3, Eps15, Azin2, Pnpla6, Calr, Nckap1, Zmynd11, Ldhd,
Pth1r, Dnph1, Preb, Aldh5a1, Spop, Hsp90b1, Sec23b, Slc22a2, Apln, Commd8, DEFB116, Il6st, Gas2, Uhmk1, Galc, Ccpg1, Slc39a10, Wdr33, Psme4, Dhcr24, Mfap3l, Marchf9, Heca, Zdhhc2, Vangl1,
Arl6, Sap30, Ipo4, Usp4, Slc46a3, Phlpp2, Nudt8, Reps2, Smc4, Dnaja2, Ccdc181, Lrrc8d, Mindy3, Ascc3, Rab38, Arhgap22, Cwf19l2, Dnaja4, Lrp2, Cers5, Ube2q2, Rbm45, Dgkg, Wipi2, Memo1,
Snca, Acer3, Polr2k, Nbas, Pmpcb, Rab2a, Snx13, Fmo5, Etv1, Fktn, Slc1a1, Znrf2, Ssx2ip, Mrs2, Nit1, Rnf145, Trappc8, Usp20, Map3k7cl, Ywhaz, Akap9, Ubr3, Srpk1, Wdr55, Abcg2,
Mtor, Tbc1d19, Marchf2, Rala, Selenof, Pknox1, Cdc50a, Atp11a, Mvd, Sptlc1, Eif5b, Micu2, Timm44, Tdrd7, Fhl1, Slc30a4, Anxa13, Usp32, Rabggta, Timm9, Tasor, Maip1, Rpp40, Tfb2m, Cyp4b1,
Erich6b, Cntn5, E2f3, Ltap1, Sel1l3, Psmc5, Spice1, Serinc1, Cutc, Osbpl3, Eri1, Mtif3, Ncbp1, Tmem59, Rrs1, Zhx1, Pdia4, Proc, Mettl16, Cd55, Uba5, Pals1, Spryd7, Tm9sf1, Tst,
Cers6, Tax1bp1, Nlrc4, Slc16a2, Gcnt1, Hsp90ab1, Hexb, Cct4, Aamp, Intu, Plekhb2, Ntn1, Dclk2, Gipc2, Ddx1, Lmbrd2, Ezh1, Vps13b, Prok1, Rpn1, Acot12, Stat6, Mrrf, Galns, Tmem174,
Lactb2, Ift88, Ufl1, Fbxo25, Eif4g3, Dcaf10, Syt14, Fastkd2, Skp1, Fam151a, Inpp1, Aifm1, Aff4, Hs6st2, Cacul1, Rpap3, Ubiad1, Rdx, Neurl1a, Map3k15, Fkbp8, Smad2, Il22ra1, Srp9, Ddx41,
Hspa4l, Dhx40, Commd10, Bcap31, Arhgap42, Golgb1, Hspa5, Il13ra1, Klhl22, Map3k7, Mapda, B4galt5, Sh3bp2, Hsd11b1, Lrriq3, Itpk1, Vps37a, Slc22a7, Nab1, Erc2, Oaz2, Cfb, Chpt1, Bach2, Gramd4,
Edem2, Cct3, Drg1, Ankrd13c, Pla2g6, Cct6a, Serpinf2, Pus1, Dnah9, Ufm1, Ube4a, Tm9sf3, Naaladl2, Gatb, Suz12, Tent5a, Smim15, Tmem229a, Smurf2, Bbs7, Rbbp4, Snap29, Bsdc1, Cux1, Sfrp5,
Ybx1, Slc6a4, Mllt3, Esm1, Prdx5, Faf1, Mrpl39, Fgf1, Mtif2, Snx7, Prdx1, Myo15b, Ngly1, Mlh3, Copb2, Sypl1, Ccdc43, Ireb2, Gin1, Ptgr2, Chrm3, Selenot, Kdm2b, Mast2, Dhrs1,
M6pr, Pcyox1l, Samd9l, Npm3, Immt, Myo5a, Cyp51, Kcne3, Stx18, Mcfd2, Tmem183a, Pecr, Cdc42bpa, Lsr, Hsd17b2, Ift81, Hrg, Atp6v0a2, Tcaim, Galnt1, Smim10l2a, Gfm2, Evc2, Nmt1, Dpp8,
Sec11a, Nherf4, Arl8b, Ndufs1, Synrg, Chrdl1, Bltp1, Pdia3, Slc17a3, Taldo1, Hspa13, Abhd14a, Ccdc149, Pdxdc1, Tmem167b, Acy1, Far1, Mn1, Dennd1a, Cyth2, Atp2a2, Atrnl1, Chpf, Nsfl1c, Cep19,
Gfm1, Slc9a8, Kcnh1, Mpv17l, Ift57, Acadm, Twf1, Sipa1l1, Bloc1s1, Map7, Scfd1, Mpped2, Smpdl3a, Sod1, Mtrex, Trim63, Fam8a1, Tstd2, Caprin1, Gphn, Rap1a, Idi1, Vill, Ccdc152, Mpdz,
Manf, Dhx29, Zfp518b, Pmpca, Lrpap1, Nhp2, Klhdc10, Apba3, Ube2b, Med28, Pde6a, Hsph1, P4ha1, Xpa, Sugt1, Anapc13, Ralgps2, Pals2, Abtb3, Glb1, Pex5l, Brcc3, Slc25a21, Ap2a2, Arpp19,
Lgals8, Snx27, Dynlt3, Snrnp200, Epb41l5, Naxd, Mmut, Slc12a2, Azgp1, Dgkz, Zpld1, Il34, Erp29, Gmppb, Eid2, Dpp7, Dnajc13, Rims2, Nploc4, Slc30a9, Vdac3, Utp11, Nadk, Rad23b, Usp16,
Pdk3, Ift122, Usp9x, Gstcd, Tmem64, Golm2, Ulk2, Pyroxd1, Rnf11, Sqstm1, Slc6a15, Zyg11b, Spsb2, Mccc2, Scai, Nudt12, Zfp641, Actr2, Amot, Sel1l, Ube3c, Lman2, Ralgds, Amdhd2, Uap1,
Nfs1, Chst3, Zbtb8os, Spink1, Gmps, Cul3, Chmp3, Tsga10, Gnpat, Plxdc2, Trip12, Slc9a6, Nlrx1, Cadm1, Ppp4r1, Zmpste24, Edem1, C1qtnf3, Skic2, Ca4, Hmgn1, Hps5, Chst11, Nop9, Vps8,
Vps4a, Setd3, Atp7b, Htra1, Oxct1, Mob1b, Snx31, Adgrl2, Lap3, Eif2s1, Nr3c1, Atr, Skic3, Sppl2a, Hspd1, Clic4, Tmem176a, Mia3, Spag9, Afdn, Cct2, Cmip, Rgl1, Dennd6a, Lama3,
Asxl3, Misp3, Psmd6, Med14, H3c13, Dnajc1, Psmd10, Farp2, Inpp5f, Ipo8, Dnajc3, Smarca2, Chuk, Pafah1b1, Mep1a, Rhov, Ggct, Itfg1, Zfp830, Hps3, Bend5, Mplkip, Bltp2, Apool, Txnl1,
Pard3, Srr, Khdrbs3, Snd1, Atpsckmt, Pgm3, Blmh, Marchf6, Aldh8a1, Aftph, Adam9, Ap5m1, Rab11fip5, Hdac2, Kif5a, Wdfy2, H2ac19, Nme7, Trpv4, Eif4b, Igf2bp1, Tmem237, Abhd3, Acsm3, Sap30l,
Cmtm6, Pdcd6ip, Ankrd33b, Mfsd2a, Ccdc90b, Coasy, P4hb, Tlcd4, Rnft1, Arhgap10, Lonp1, Nsa2, Zranb2, Col4a4, Rtcb, Msh3, Macrod2, Prkd3, Zfp367, Psmd14, Smim19, Lyrm2, Derl2, Cd36, Slc9d1,
Eprs1, Hbegf, Lrrc28, Myorg, Ahsa1, Ccnc, Slco3a1, Cdc42se1, C1galt1c1, Mep1b, Mrpl44, Slc33a1, Ncor1, Nxt2, Pgpep1, Cftr, Ptpra, Sft2d1, Iars2, Pde9a, Pdss2, Cul1, Susd2, Ppp1r16a, Arcn1,
Ift38, Amacr, Lztr1, Serp1, Dnajc22, Pdss1, Agps, Slc27a2, Crot, Psmd4, Abhd2, Samd8, Stoml2, Orc3, Mindy2, Tmigd1, Adhfe1, Clic5, Gclm, Herc4, Klc4, Cbs, Soat1, Slc35d2, Vps35,
Slc35a3, Tgm1, Xpo6, Cndp2, Afap1l1, Ube2v2, Cmc4, Ugt3a1, Pbrm1, Tomm70a, C1d, Braf, Bpnt2, Prkce, Acads, Qars1, Degs2, Pi4ka, Cox15, Tpk1, Glg1, Clta, Metap1, Dyrk2, Selenop,
Ptprk, Unkl, Slc44a4, Galnt14, Kif16b, Lrrk2, Grid1, Rnf24, Psmb7, Neurog2, Mib1, Terf1, Bdh1, Naglu, Ephx2, Msh6, Ppp1r21, Tmem51, Hibch, Plaa, Eea1, Ankrd42, Ugp2, Cyb5a, Cdcp1,
Rab3ip, Atp13a3, Crbn, Irak1, Chst7, Hbs1l, Ankib1, Glt1d1, Scrn3, Fbh1, Ccdc47, Prkcz, Ddx4, Jak1, Clint1, Washc5, Psmc6, Cmas, Fads3, Hdlbp, Coprs, Cyld, Yars1, Eif3e, Osbpl5,
Psmd12, Man1b1, Prorp, Arap2, Nek7, Cpa6, Clstn1, Pdgfd, H3-3A, Kcnj8, Cyp7b1, Ctxn3, Pcca, Me1, Anks1b, Gid4, Col4a3, Erlin2, Irf5, Uso1, Cct8, Chmp5, Chordc1, Itpripl1, Pou6f1,
Hltf, Patj, Edil3, Ltn1, Arhgap26, Usp24, Grpel2, Fbf1, Trip11, Lactb, Sec16a, Brd3os, Wapl, Thoc7, Mtmr6, Hsd17b11, Ppm1m, Ttbk2, Map3k4, Umad1, Fbxo22, Arfgef1, Ubxn2a, Hsp90aa1, Asxl2,
Fnbp1, Acyp2, Dll4, Ivd, Podn, Cpe, Ggt1, Slmap, Shoc1, Capn7, Angptl7, Coq4, Rap2c, Mtres1, Mlxipl, Evc, Canx, Drosha, Aifm3, A1cf, Anapc1, Lypla1, Ccdc91, Ubxn4, Usp8,
Dpy19l3, Gcnt2, Zbtb24, Bok, Rmnd5b, Selenok, Mob4, Xpr1, Morn2, Mccc1, Stt3a, Ctr9, Cops2, Lztfl1, Mlec, Kif21a, Ffar3, Sdr39u1, Timp3, Secisbp2l, Akap11, Pak1, Pkn1, Irf6, Cep89, Nsd2,
Nim1k, Gdi2, Ide, Pdia6, Grhpr, Gmpr, Tmprss9, Nt5c3, Slc7a4, Vps50, Mipep, Pex3, Eddm3b, Arl5a, Hspa4, Nap1l1, Gabrb3, Ctbs, Trip4, Tmem176b, Slc1a4, Actr10, ADH1C, Gcc2, Rab11fip3,
Arfip2, Eny2, Usp47, Phkb, Ace, Paip2, Cnot7, Riox2, Ssr3, Kat2b

Set: GSE228727 2 V 0 DAPAGLIFLOZIN MOUSE
Study: GSE228727
